Organism: Rattus norvegicus
Source: Enrichr library TG GATES 2020
Set type: genes differentially expressed in rat or human cells and tissues after a compound
Resource: https://toxico.nibiohn.go.jp/english/

Genes (579):
Coq10a G0s2 Gjb2 Mex3d Klf15 Pla1a Jag1 Anxa4 Tstd1 Col5a2 Sult1c2a Chmp4c Khk Cr1l Ccno Apmap Anxa5 Hsd17b13 Mup4l1 S100a6 Bcl10 Reep5 Pdp1 Map4k4 Brcc3-ps7
Tagln2 Ift25 Col4a1 Serpinh1 Nfkb2 Apoa4 Slc43a2 SCPRO2 Tmem106a Anxa7 R3hdm2 Slc41a2 Pter Awat1 Tbcel Dab1 Icam1 Serpinb9 Tpm4 Acat2 Pdk1 Zpr1 Obp3 Jak3 Pla2g4a
LOC100912449 Emp1 Afp Akr1c14 Paip2b Ifrd1 Crip1 Tmbim7 Zfp704 Uri1 Acacb Cd276 Fdps Unc5cl Il33 Dpysl2 Lox Popdc2 Tbc1d8 Akr1b15 Ca1 Crem Map2 Tut7 B3galnt1
Il1b Dctn1 Plscr1 Ier5 Fxyd3 Abcb1a Cdc50b Plau Cers6 Jun Rgs2 Carmil1 Caprin2 Ppp2r1b Glyctk Ppia Cfap20 Impa2 Sptan1 Smoc1 Cxcl16 Sh3d19 Sctr Ywhaq-ps1 Trak2
Psmd9 Klf11 Aspa Cldn7 LOC134484068 Slc44a4 Tsx Myo1b Fzr1 Arpp19 IQSCHFP Abcg8 Gnb1 Cidea Nipal2 Hmgcs1 Smim22 Slc23a2 Gpam Krt19 Lbhd2 Slc37a4 Kifap3 Thbs4 Prom1
Ccdc120 Abcc3 Net1 Tjp2 Slc22a8 Aass Acss3 Fhl2 TCPM1 Sik2 Cyp2u1 Rhbdf2 Rell1 Myh10 Cyp1a1 LOC501038 Nap1l1 Tef Cited2 Loxl1 Sox4 Zdhhc2 Tmed3 Dap Pawr
Sh3bgrl3 Rnd1 Ca8 Ppox Fmo5 Traf3 Sqle Gls2 Prkx Acot9 GM13377 LOC102550606 Epb41l5 Zwint Gstm3 Usp2 Coro1a Lurap1l Epn2 Raph1 Ppl Tmem87b Pkp2 Otc Tmem98
Tmem123 Aig1 Irak3 Ptgr2 Ca2 Lamc1 Ccl20 LOC102550246 Vim Prodh1 Psen2 Mybl1 Inmt Arrdc1 Bex3 Acsl3 Cd200 Papss2 Tgif1 Veph1 Krt18 Capn5 Mex3c Gpat4 Eeig2
Ecscr S100a9 Tmem184c Trim35 Ptgfrn Ddc L3hypdh Slc29a1 Ncald Gstz1 Tnfaip3 Vxn Hmgn3 Ywhah Slc16a10 Cdc42ep1 Rflnb Nmnat3 Rgs10 Ift81 Cebpd Pfkfb1 Sardh Nat8 Sds
Cyb561 Klf6 Inhbe Kifc3 Apon Slc6a9 Col6a3 Nav2 Ppp1r3b Mgp Tusc3 Atp2b2 Olr59 Clic1 Bok Ralgps2 Urad Bdh2 Kcnh1 Capns1 Cenatac Tnfrsf12a Wfdc21 Adra1b Pradc1
Mcpt1l1 Fxyd5 Lcn2 Zbtb21 Krt87 Asah1 Mboat1 Fgfr3 Tspo Lepr Elf1 Agrn PRSS43 Msln Plod2 Xpnpep2 Epcam Junb Rbbp8 St14 Igf2bp3 Mafk Ssx2ip Igfbp2 Tollip
Cd83 Rnase12 Cnn3 Extl1 Fat1 Prmt2 Pcsk9 Papss1 Edem1 Gstm7 Enpp2 Ccl26 Lama5 Ocln Acbd4 Shmt2 Gnai2 Srd5a3 Fmo1 Mmp15 Rab40b Cmya5 Plxnb1 Casp4 Dusp7
Fabp2 Igfbp7 Cd99 Spint1 Pip4p2 Plpp2 Pamr1 Mcpt1 Rnf11l2 Tpmt Thoc5 Magi3 Paqr8 F11r Eif4e3 Synpo Thbd Adprm Mturn Lss Slc22a23 Xbp1 Paqr9 Fam76b Tap1
Otub2 Inpp1 Slc44a1 Cpa3 Col1a1 Bicd2 Rtn4 Dclk1 Rtn4rl2 Lasp1 Thrsp Fbxo8 Hmox1 Tifa Pik3ap1 Ephx1 Slc17a1 LOC100911946 Lgmn Cyp4v3 Cxcl1 Efhd1 Aoc1 Enpp3 Fabp4
Rem2 B3gnt2 S1pr1 Aldh1a2 Pycard Nutf2 Rprm Kynu Ifngr2 Pla2g12a Slc66a3 Psmb9 Sh3bp4 Fbn1 Gas6 Gabrp Dspp Lgals3 Ccdc68 Sgsm3 Mmd2 S100a11 Nfkbia Cxcl6 Slc46a1
Ptpn2 Eeig1 Idh2 Trio Nectin2 Mmp14 Cxadr Pard6b Clcn3 Trim47 Nedd9 Psmb10 Col1a2 Neurl3 Zfp367 Tmem150c Tkfc Slc25a48 Tpm3 Ets2 Pdpn Ubtd2 Frmpd4 Rhoc Nampt
Ptpn13 Ethe1 Cdc42se1 Chsy1 Ctdspl Gnai3 Rcn1 Dixdc1 Cystm1 Msmo1 Pmepa1 Plin3 Myadm Gpx2 Itgb1 Gpx7 Dcn Timp1 Cobll1 Sdc1 Psmb8 Osbpl3 Btg2 Agpat3 Ahnak
Lrrfip1 Rph3al Dcdc2a Bbox1 Mvp B4galt5 Cavin3 Aldh1l2 Lsr Cd47 Pkia Slc4a4 Slc25a24 Cldn10 Ano6 Lpl Palmd Fam180a Actn1 Cryab Lamc2 Abcg5 Arpc1b Siral2 Magee1
Serpina7 Ezr Sat2 Serpinb1a Fitm2 Golt1a Ca3 Stac3 Slc34a2 Akap13 S100a10 Ablim1 Cyp3a9 Scn1b Ccl21 Sfrp1 Cyp4f4 Nrg1 Slc16a13 Fam89a Vnn1 Elavl1 Cd9 Sorbs2 Acp3
Anxa2 Sri S1pr2 Ifitm3 LOC102552343 Slc13a5 Inhbc Enpp4 Dnajb6 Cpq Tspan8 Ajuba Cdkl2 Vgll4 Erg28 Zc2hc1a Pklr Idi1 Rhob Parp9 Slc25a4 Enc1 Arl6 Slc2a5 Nox4
Cyp1a2 Gpt2 Cd44 App Slc12a2 Tceal1 Lbp Ehhadh Ndufaf1 Aldh1a1 Lgals2 LOC100912602 Adgrg2 Adgre1 Abhd14a Sncg Cnpl Atp8a1 Tspan12 Zfp354a Lum Lztfl1 Ca14 Anxa1 Prss8 Tjp1
Cav2 Gjd3 Fahd1 Cyp51 Bcl3 Cd24 Hycc2 LOC102554026 Midn Rras Tnnt2 Polg2 Rt1-ec2 Ifitm1 Zfp697 Btg3 Nras Kctd13 Cryl1 Sirpa Bmp4 Gpnmb Spp1 Abcc8 Exosc5
Tsc22d2 Cd63 Ankrd44 Ccn2 Npdc1 Ppif Rgs5 Plaat1 Pea15 Elapor1 Capn2 Casp12 Bex4 Sdr42e1 Ext1 Plcxd2 Slc13a4 Pm20d2 Rhpn2 Slc22a30 Flna Ripk2 Foxh1 Trim2 Cyp2d4
Gask1b Gpt Tppp

Set: 14d ANIT
